Organism: Homo sapiens
Source: Enrichr library LINCS L1000 Chem Pert
Set type: genes differentially expressed after treatment with a drug or compound
Resource: https://clue.io/

Up-regulated or higher (98):
AUP1, GUF1, APOE, ECHDC2, ZNF16, ETF1, ATP2A3, TBC1D1, PSMB4, WSB1, GSAP, PTPRJ, ALDH7A1, CAPN10, LDLRAP1, COL4A3, ID4, ALDOC, NRG1, AKAP13, ATP6V0A1, PPIA, FRZB, OCEL1, DBP,
NPRL3, EIF3B, CPA2, ITCH, PAX4, NOX4, WASHC4, PNP, MTCL1, CUL4B, NUDT2, NR0B1, CHP2, AGER, CNPPD1, HUS1, NR0B2, CPOX, PWP1, KLHL26, HDGFL3, AQP7, IL22RA1, HAVCR1, MAB21L1,
ALDH3A2, TOR1AIP1, HTR5A, IQGAP1, CD3G, CFAP68, ATXN10, OR2B2, TMPRSS3, PPFIBP2, CDC45, ABCC5, STK38, PTPN22, ABI3BP, AKTIP, CDC42EP4, CALU, CYP2W1, ITGB4, COX7C, NTRK2, KCND2, NRP1, PRPH,
DKK3, RTN3, TM4SF1, COPS8, CLEC10A, ERG28, ADH5, DLK2, HNRNPA3, ATN1, CYP1A2, TOX4, CLDND1, MAPRE3, FAM131B, IDH2, UBQLN2, MPP3, ALPK1, LMF2, COMMD8, KIAA0894, DYRK1B

Down-regulated or lower (104):
- CDC42 (cell division cycle 42)
- ESRRA (estrogen related receptor alpha)
- NT5DC2 (5'-nucleotidase domain containing 2)
- DNAJA3 (DnaJ heat shock protein family (Hsp40) member A3)
- ANKRD27 (ankyrin repeat domain 27)
- FRAT1 (FRAT regulator of Wnt signaling pathway 1)
- MYCBP2 (MYC binding protein 2)
- FOXG1 (forkhead box G1)
- ARSB (arylsulfatase B)
- PLP1 (proteolipid protein 1)
- ATP8B4 (ATPase phospholipid transporting 8B4 (putative))
- CDC6 (cell division cycle 6)
- ZNHIT3 (zinc finger HIT-type containing 3)
- C22orf31 (chromosome 22 open reading frame 31)
- CHIC2 (cysteine rich hydrophobic domain 2)
- CCL5 (C-C motif chemokine ligand 5)
- HFE (homeostatic iron regulator)
- DENR (density regulated re-initiation and release factor)
- APEH (acylaminoacyl-peptide hydrolase)
- FGG (fibrinogen gamma chain)
- ATP9A (ATPase phospholipid transporting 9A)
- DHX16 (DEAH-box helicase 16)
- CAPRIN1 (cell cycle associated protein 1)
- GATA3 (GATA binding protein 3)
- ARHGAP25 (Rho GTPase activating protein 25)
- HMBS (hydroxymethylbilane synthase)
- BATF (basic leucine zipper ATF-like transcription factor)
- BCAT2 (branched chain amino acid transaminase 2)
- IFI44L (interferon induced protein 44 like)
- NUP93 (nucleoporin 93)
- FRAT2 (FRAT regulator of Wnt signaling pathway 2)
- GAD1 (glutamate decarboxylase 1)
- DSG2 (desmoglein 2)
- ATG13 (autophagy related 13)
- APLNR (apelin receptor)
- MYL9 (myosin light chain 9)
- COL5A1 (collagen type V alpha 1 chain)
- EBP (EBP cholestenol delta-isomerase)
- HROB (homologous recombination factor with OB-fold)
- FBXW7 (F-box and WD repeat domain containing 7)
- BABAM2 (BRISC and BRCA1 A complex member 2)
- HOXA10 (homeobox A10)
- CD47 (CD47 molecule)
- EGFR (epidermal growth factor receptor)
- ICAM3 (intercellular adhesion molecule 3)
- CRIM1 (cysteine rich transmembrane BMP regulator 1)
- CNTLN (centlein)
- TXNL4B (thioredoxin like 4B)
- CDKL5 (cyclin dependent kinase like 5)
- HYOU1 (hypoxia up-regulated 1)
- PSME2 (proteasome activator subunit 2)
- IFNA2 (interferon alpha 2)
- EML3 (EMAP like 3)
- BAD (BCL2 associated agonist of cell death)
- ZC2HC1C (zinc finger C2HC-type containing 1C)
- NGRN (neugrin, neurite outgrowth associated)
- FOXO4 (forkhead box O4)
- CD84 (CD84 molecule)
- BCLAF1 (BCL2 associated transcription factor 1)
- DEGS1 (delta 4-desaturase, sphingolipid 1)
- CHRNG (cholinergic receptor nicotinic gamma subunit)
- AKR1C1 (aldo-keto reductase family 1 member C1)
- GNPDA1 (glucosamine-6-phosphate deaminase 1)
- HAMP (hepcidin antimicrobial peptide)
- HNRNPH2 (heterogeneous nuclear ribonucleoprotein H2)
- CLDN9 (claudin 9)
- CNOT3 (CCR4-NOT transcription complex subunit 3)
- DAXX (death domain associated protein)
- ZNHIT2 (zinc finger HIT-type containing 2)
- ALPK3 (alpha kinase 3)
- GK (glycerol kinase)
- ASB1 (ankyrin repeat and SOCS box containing 1)
- E2F3 (E2F transcription factor 3)
- ZNF783 (zinc finger protein 783)
- RPN1 (ribophorin I)
- AAK1 (AP2 associated kinase 1)
- EED (embryonic ectoderm development)
- EHMT1 (euchromatic histone lysine methyltransferase 1)
- FGFR2 (fibroblast growth factor receptor 2)
- APOE (apolipoprotein E)
- FOXA2 (forkhead box A2)
- LRP10 (LDL receptor related protein 10)
- CA12 (carbonic anhydrase 12)
- GPR25 (G protein-coupled receptor 25)
- CNOT4 (CCR4-NOT transcription complex subunit 4)
- STAT5B (signal transducer and activator of transcription 5B)
- ATG4A (autophagy related 4A cysteine peptidase)
- FERMT2 (FERM domain containing kindlin 2)
- ALAD (aminolevulinate dehydratase)
- CD86 (CD86 molecule)
- CDK6 (cyclin dependent kinase 6)
- OXCT1 (3-oxoacid CoA-transferase 1)
- CES3 (carboxylesterase 3)
- BTN3A1 (butyrophilin subfamily 3 member A1)
- COASY (Coenzyme A synthase)
- CRYZ (crystallin zeta)
- ASXL1 (ASXL transcriptional regulator 1)
- B3GNT1
- DUSP3 (dual specificity phosphatase 3)
- ACTB (actin beta)
- HTATSF1 (HIV-1 Tat specific factor 1)
- ATP6V1D (ATPase H+ transporting V1 subunit D)
- CNOT8 (CCR4-NOT transcription complex subunit 8)
- CIAO3 (cytosolic iron-sulfur assembly component 3)

Set: CPC016 MCF7 6H-aminopurvalanol a-10.0
